Prucalopride
Homo sapiens, Enrichr library Proteomics Drug Atlas 2023

Set type: proteins whose abundance changes after treatment with a compound
Resource: https://www.nature.com/articles/s41587-022-01539-0

Up-regulated or higher (147):
AAMDC, ACTN4, ACVR2A, AKT1S1, ALMS1, ANAPC11, ANAPC16, APEX2, ARL13B, ASXL1, ATF6B, ATG4A, ATP5F1D, ATP6V1F, B2M, B4GALT3, BAG4, BCAS2, BID, BLOC1S2, BORA, BORCS7, BRK1, CA8, CCDC57,
CCDC85B, CIAO2B, CKS2, CMC1, COPZ1, COX5A, CSTF2, DBI, DCTPP1, DISP2, DNASE1L1, DOCK11, DOHH, DOK1, DPY30, EIF4EBP1, EPOP, ERVK3-1, FANCE, FBXW7, FOXRED2, GABPB2, GATA6, GATC, GCH1,
GID8, GINS2, GTF2IRD1, GTSF1, H3C1, HAPLN3, HAUS1, HGH1, HINT1, HSBP1, IRX4, ITGB8, JPT1, KLF10, KLHL15, KLHL20, LRRC45, LSM5, LYPLA2, MACC1, MDP1, MIEN1, MRPL12, MTPN, MXRA7,
MYL6, MYNN, MYO3A, NAA38, NDUFAB1, NFYB, NOS1, NUP62, NUTF2, ORC3, PAFAH1B2, PAIP2, PEA15, PEG10, PER1, PFDN5, PHLDA3, PITX2, PKNOX1, PLAUR, PLK2, POLQ, POLR2J, POMP, PPCDC,
PPP1R13B, PPP1R26, PTMA, PTPN18, RNF17, RPE, RPLP1, RUFY3, S100A2, SECISBP2, SEMA3A, SGTB, SH3RF2, SLC2A4RG, SLC37A1, SLF1, SMTN, SPC24, SSNA1, SUV39H1, TAF1L, TCF7, TIMM10, TLCD4, TMEM160,
TRIAP1, TRMT112, TSSC4, TXN2, UBE2G2, UBE2R2, UBQLN2, UBXN2B, UCHL3, USP31, XTBD1, YAE1, ZCCHC24, ZGRF1, ZKSCAN2, ZMYM6, ZNF22, ZNF226, ZNF35, ZRANB1, ZRSR2, ZSCAN32

Down-regulated or lower (144):
CYP1A1, CREG1, TNFRSF6B, SS18L1, RUSC2, RGP1, LENG9, FYN, CYBRD1, ZNF548, CHN1, PLEKHJ1, CCDC167, C1QTNF3, PXMP4, PPP1R15A, FDXACB1, DPP4, HRH1, TRIM38, PSMB10, SH3BP2, SLC35B3, NPTXR, EVL,
NRP1, SON, ARSD, METRNL, LTN1, CTDSPL, NOTCH3, EIF2AK3, FTL, TMEM120A, ENO1, ABHD4, THBS1, SFXN5, FGFR2, CBLC, SLC25A14, HSPA8, THBS2, UBIAD1, TMEM97, UQCRFS1, NPDC1, HS3ST1, SLC35B2,
PRKCE, LOXL2, SLC17A5, ALDH1A1, FAT2, TMEM186, TAB3, PLEKHN1, MYADM, LETMD1, CYP4V2, MCRIP2, GRAMD4, KDELR3, DST, ABHD3, RFNG, CERCAM, NR1D2, R3HDM2, APOBEC3G, PDCD4, YIF1A, KDELR2, LIPH,
ZNF525, IGFBP3, NCOA1, CBR1, ARHGEF4, NPHP1, CKM, ZDHHC8, IGSF8, ADPRHL1, ABCC5, S100A13, ALG10B, SERPINE1, SLFN5, CRLF1, PCLO, CEMIP, CSGALNACT2, ITGB2, ZFP62, LAPTM4A, ZFPM1, CRIP1, ABHD2,
STX1A, NTSR1, LRP10, SDHAF4, COQ4, RNF170, ABCA12, BLOC1S5, DNPH1, SEC11C, SMIM19, HTD2, COL6A3, UNC5B, RAB8B, SYNPO, TNFAIP1, SLC67A1, GPRASP2, FBXL8, EPB41L5, CD82, DGAT1, TSPYL2, FBXL20,
SPATA7, SELENOK, CXXC5, PCBP4, NLGN2, F8, HAL, SEMA3B, MMP14, DDT, PCMTD2, RBL2, FAM219B, PIGL, TAF1D, CHRD, PNKD, FSIP2, EYS
